Organism: Homo sapiens
Source: Harmonizome dataset NIBR DRUG-seq U2OS MoA Box Gene Expression Profiles
Set type: drug perturbation
Association: gene-drug perturbation associations by differential expression of gene following drug perturbation
Measurement: gene expression by RNA-seq

Increased expression (1):
PPDPF

Decreased expression (1):
- CCDC22 (CCC complex scaffolding subunit CCDC22)

Set: AA-85-KR83_0.01uM
Dose=0.01uM, methyl 5-[(E)-(tert-butylcarbamothioylhydrazinylidene)methyl]-1-(2,4-difluorophenyl)pyrazole-4-carboxylate, GPR35 antagonist targeting GPR35 (Novartis, 9581011)
Link: https://pubchem.ncbi.nlm.nih.gov/compound/9581011
